# SALL1

Organism: Homo sapiens
Source: Harmonizome dataset CM4AI KOLF21J CRISPRi Gene Perturbation Atlas
Set type: gene perturbation
Association: gene-gene perturbation associations by differential expression of gene A following perturbation of gene B
Measurement: gene expression by RNA-seq

spalt-like transcription factor 1. The protein encoded by this gene is a zinc finger transcriptional repressor and may be part of the NuRD histone deacetylase complex (HDAC). Defects in this gene are a cause of Townes-Brocks syndrome (TBS) as well as bronchio-oto-renal syndrome (BOR). Two transcript variants encoding different isoforms have been found for this gene. [provided by RefSeq, Jul 2008] (NCBI Entrez Gene Database, 6299)

Increased expression (277):
PBOV1, CPLX4, CPLX1, HLA-DPA1, RSPH1, GSTT2, CHRNB3, SPACA3, PRR29, FOXN4, HES2, TMPRSS7, TMEM40, TAL2, MYOM3, ARSF, TCAF2, CXCL2, POSTN, ABCG5, NOTUM, KCND3, MISP, STEAP4, FAM9C,
LHX1, ASCL3, CDCP2, TCN1, PNLIPRP2, ADAM21, TGM5, TGM3, TMPRSS12, CIB3, SYTL4, TMIGD1, PITX3, LEP, FAM161B, RNASE9, CYP4B1, PKD2L1, GPT, SPDEF, WFDC11, NFE2, CD3E, TRAM1L1, MIA,
ABCC3, ZACN, EGFLAM, NYAP2, TXLNB, LRRD1, CARD18, IL7R, MAGEB16, TAS1R1, RNF17, HLX, C1orf162, CBLN3, MYOC, TEX101, ARMS2, TUBA3E, GJD2, S100G, GGTLC2, VCX3A, SCN2B, SLC46A3, IGFL3,
MS4A5, DUSP15, APOA2, HSD3B7, OLIG1, GATA6, ASB10, TUBB8, MUSK, ADH1B, TM4SF20, TUBA4B, GNLY, LRRC72, BSND, NPIPB7, PLIN1, PRICKLE4, PPBP, TSGA13, PCDHB6, ABCB11, HTR3C, SNTN, LAMB3,
ALPG, TOMT, CYP4F22, SLC6A12, WASH8P, ADAMTSL4-AS2, SPATA46, RNF227, CXCR4, RASA4, CLRN2, OR56A3, IL1A, GIPC3, CDC20B, H2BC1, CCDC9B, SERPINB2, AQP7, IRGM, SEPTIN12, CATIP, IQCN, PTPN20, BEAN1,
LY96, SLC17A8, AGAP2, ANKRD55, CD8B2, CIMAP1D, DHH, PCDHGA3, APBB1IP, DCN, SHISA8, MUC13, CCL15, MUCL3, PCDHB1, ART1, TEKTL1, RERGL, C5AR2, ACKR1, SUN3, C9orf50, RUFY4, PRSS51, OR1B1,
FIGLA, KRTAP2-3, PRRX1, RNF224, PATE2, LTB4R2, MMP3, POTEI, CMPK2, MAEL, TECRL, FCN3, SHOX2, ST6GALNAC1, AVPR1A, SRD5A2, ABCG8, CCDC70, DNAJB13, CH25H, CLEC18A, CLIC3, PCDHGB1, VMO1, SPAG11B,
FAM90A11, CEACAM16, DCAF12L2, CLEC7A, SMYD1, TBPL2, CDCA2, GPN2, PRKN, ZSCAN30, SENP2, SLC16A6, ZFX, KCTD19, CAPS2, DUSP6, IDO1, DBR1, SRRM5, RORC, PGAM2, KLK14, LRRTM2, SHISAL2A, KYNU,
BAIAP3, PDSS1, ARHGAP35, RUNX1, PCDHGA10, SH3BP5, FKBP9, ZNF71, ARL5B, DRC1, FBLN1, MYO1F, C18orf32, DNAJC9, BFAR, CNN1, ARFGAP2, SAFB2, ARHGEF12, RAI2, MYLK2, HNRNPK, FARP2, GINS3, AKT3,
FDFT1, TFAP2C, HNRNPA2B1, ATP5MK, THNSL2, CCDC18, FAM20A, DHRSX, SLC9A6, LIAS, ZMYM2, NUDT22, C1orf94, LGALS8, MBD3, UCMA, HSD17B1, ADGRD2, PPP4C, ZNF268, USH2A, MANSC1, ACYP1, DGCR2, MRPL40,
PHYH, TRMT61B, CELF1, TMCC1, ZBTB3, HSD17B12, DPY30, SLC37A3, CRLS1, GALNTL6, GABRR3, ZNF883, TFPT, GRID2IP, EIF2AK2, QTMAN, GLRX3, ARHGEF4, SHOC1, TOMM40, ETNK1, CHD1, NF1, RRBP1, H3C6,
DISP3, ANKRD50

Decreased expression (132):
PTCH2, RGPD1, TDRKH, PCDHA11, SPATA12, PTAFR, PCDHA13, CWF19L2, PABPC5, SPMAP2L, FGF23, GRHL3, NUTM2F, ANKRD7, SCARA5, ERAS, RSPH6A, IRX3, ABCG4, TRPV6, SFXN3, LRG1, TAS2R19, LGALS9, TMC3,
HORMAD2, MUC1, GPR78, LRRC43, ALOXE3, CCNI2, MRAP, ABHD15, TEX46, LMX1B, SYT5, RAD21L1, SLC17A7, GLMN, ATP5MC3, OPN1SW, PIERCE2, CLIC6, IFFO2, DTX1, TMEM74B, GABRG2, ABHD17B, H2AC25, HIP1,
SACK1F, PRKX, EMC10, PHOSPHO2-KLHL23, PYCR3, ETFBKMT, ZNF597, REM2, POLR1H, ZFR2, BEST4, RAP2B, MYL6B, AK6, CRTC2, CDON, MZT2B, TMEM192, TMEM134, PCDHA10, PIGH, PRCD, PYGO1, PBLD, PCSK9,
ABTB2, CAPN7, COX4I1, PRRC1, TMEM91, PLD5, TOR1A, ATP5PO, EXOSC5, TUBD1, GDF5, SLC44A1, TCF7L1, C1orf226, SMAD7, CDH18, SPDYE17, RIPK4, OAF, PWP1, NHLH2, NAP1L5, TXNDC16, GRIN2A, ATN1,
SMARCA1, STUB1, PPM1G, RDX, PLCL1, AZU1, TP53INP2, DCAF12L1, RUNDC3A, WDR5B, TMEM233, TNS1, SLC13A3, ALG3, SPATA13, APBB2, TM2D1, FABP7, RAP1GAP2, RRP36, CHAF1B, FAM86B1, RIMS4, SPCS3, SNX27,
MAP9, USP13, CLASP1, TNNC1, AGA, B4GALT5, GTPBP4
